Gene set: A549 ENMD-2076 L-TARTARIC ACID 100NM 24H
Species: Homo sapiens
Database: Enrichr library Sciplex Drug Perturbation Signatures 2025
Set type: genes differentially expressed after treatment with a drug or compound
Resource: https://jaspar.elixir.no/

Up-regulated or higher (500):
ABCC1, ABCC2, ABCC4, ABL2, ABLIM1, ABTB3, ACBD5, ACBD6, ACER3, ACLY, ACSS2, ACTN4, ADGRV1, AFDN, AFG2A, AHNAK2, AIFM2, AK1, AKAP11, AKR1B1, AKR1B10, AKR1C1, AKR1C2, ALDH1A1, ALDH3A1,
ALKBH5, ANKRD17, ANKRD26, ANKS1B, ANP32B, ANXA1, ANXA13, ANXA2, ANXA4, AP1S3, APMAP, APRT, ARHGAP18, ARHGAP21, ARHGAP32, ARL15, ARL4C, ARPC5L, ATL2, ATL3, ATP1B3, ATP5F1B, ATP5MC1, ATP6AP2, ATP6V1A,
ATP6V1H, ATXN7L3, B9D1, BAIAP2L1, BASP1, BCAR3, BCL2L1, BICD1, BICDL1, BLOC1S6, BLVRB, BORCS5, BSG, BUB3, C1QTNF6, CA5B, CACNB4, CALR, CAP1, CAPN2, CAVIN1, CCDC142, CCDC171, CCDC92, CCND3,
CCNI, CCNJL, CD151, CD24, CD44, CDK12, CDPF1, CEACAM6, CHD9, CIB1, CKAP4, CNNM1, CNOT10, COA1, COASY, COG5, COL4A3, COL5A2, COMT, COP1, COX5B, COX8A, CTNS, CTSD, CUEDC1,
CXCL5, CYB5B, CYBA, CYBC1, DAD1, DAPK1, DDX46, DDX56, DEGS1, DENR, DGAT1, DHX36, DHX57, DNAAF9, DNAJC5, DNMBP, DST, DTX2, DYNC1LI2, DYNC2I2, EAPP, ECE1, ECSIT, EFTUD2, EGFR,
EGLN1, EHMT1, EIF4G1, EIF5AL1, ELF3, ELMO1, ELOB, ELOVL1, EMC4, EMC7, ENO1, EPB41, EPB41L4A, EPDR1, EPG5, EPHX1, ERAP1, EREG, ETF1, ETV4, EVI5, EXOSC6, FAAP24, FADS2, FAM222B,
FASN, FBXO36, FCHSD2, FDFT1, FGD4, FGFR4, FLNA, FLYWCH1, FMNL2, FOXM1, FRK, GALNT1, GALNT10, GAPDH, GCLC, GCLM, GCNT2, GLB1, GLYR1, GMCL1, GNA12, GNAI1, GNAQ, GNAS, GOLGA1,
GPAA1, GPX2, GRAMD1B, GRSF1, GSK3B, HAGH, HECTD1, HECW1, HERC4, HIF1A, HIPK2, HMGA1, HOMER2, HPS5, HSP90AB1, HSPA1A, HSPH1, IFFO2, IGFBP4, INO80D, IRF3, ITGB1, ITGB5, ITM2B, JPT1,
JUP, KCNK1, KDELR1, KDM4C, KHDC4, KIAA0319L, KIF2A, KIF3C, KIRREL3, KLHL5, KMT2E, KPNA3, KRIT1, KRT18, KRT19, KRT8, KRT81, KTN1, LASP1, LCLAT1, LCMT1, LCOR, LDHA, LDHB, LIN52,
LMAN2L, LMNA, LPP, LRP10, LRRC41, LRRK2, LRSAM1, LTBP4, LYST, MACF1, MAK16, MAML1, MAML2, MANBA, MAP1B, MAP3K1, MAP3K5, MAPK1, MATN2, MBOAT7, MCL1, MEF2A, MEGF9, METTL15, MFGE8,
MGST3, MIA2, MIB1, MIEN1, MIGA1, MKLN1, MORC4, MPP3, MRPS25, MSRB3, MUSK, MVP, MXD4, MYOF, MZT2B, NARS2, NCAPD2, NDUFA13, NDUFA8, NDUFAB1, NFE2L2, NFIA, NIN, NMRAL1, NPEPPS,
NPLOC4, NQO1, NR2C2, NRCAM, NRG1, NSF, NUP54, OAZ1, OPA3, OPN3, OSBPL10, OSGEP, P4HA1, P4HB, PA2G4, PACS1, PAFAH1B2, PALS2, PBX3, PCNA, PCSK7, PEBP1, PER2, PFKFB3, PFN1,
PGAP2, PHF14, PHGDH, PHKB, PIP5K1A, PJA2, PKM, PLBD2, PLCB1, PLCE1, PLCXD3, PLEC, PLEKHA7, PLEKHM1, PLIN4, PLSCR4, POLA1, POLR1A, PPP1CA, PPP1R15B, PPP2CB, PPP6R2, PPRC1, PRDX1, PRDX3,
PRDX5, PRKRA, PROC, PSMC1, PSMD2, PSMD5, PSMD8, PSME3IP1, PTCD3, PTGS2, PTMS, PTPN13, PTPN3, PTPRG, PTPRJ, PTRH2, PYGB, RABEP1, RAD21, RAD51B, RALGAPA1, RASA2, RBM15, RBM25, RBM26,
RBM47, RBM5, RBM6, RBMS2, RDH11, RHOT1, RNASEH1, RNASEK, RNF103-CHMP3, RNF38, RNF43, RNGTT, RORA, RPL31, RPL7, RPS24, RPS3, RPS4Y1, RRM2B, RSRC1, RTN4, RUVBL2, S100A10, S100A3, S100A4,
S100A6, SCAMP2, SCAMP3, SCARA3, SCD, SCRN2, SDC1, SDF4, SDK1, SEC31A, SEPTIN7, SETBP1, SETD2, SFTPA2, SH3D19, SIK3, SIPA1L3, SLC25A17, SLC2A1, SLC35E1, SLC38A10, SLC38A2, SLC39A7, SLC5A11, SLC7A11,
SLC7A5, SLC7A7, SLCO3A1, SLTM, SMC6, SNRPB, SNTB2, SNX27, SOX9, SPATS2, SPTBN1, SQLE, SREBF2, SRP14, ST8SIA4, STIM1, STRN4, STXBP4, SUMF2, SUPT3H, SUZ12, SYNGR2, SYNJ2, SYNRG, SYT1,
TACC1, TAF3, TANC2, TANGO6, TASP1, TBC1D16, TBC1D2B, TBC1D4, TBC1D5, TBCD, TBCK, TEAD1, TEX10, TGFBI, THADA, TIMP2, TIPIN, TK1, TM4SF20, TMBIM6, TMED9, TMEM135, TMEM184B, TMEM41B, TMEM97,
TMSB10, TMTC2, TNFRSF10B, TNS3, TOMM40, TOP6BL, TOPBP1, TPD52L1, TPM4, TPST1, TRAM1, TRAM2, TRERF1, TRIM16, TRIM33, TRMU, TRNT1, TSPAN3, TXNDC11, UBA52, UBASH3B, UBB, UBE2G2, UBE2M, UBE4B,
UBL4A, UGDH, UIMC1, ULK4, UNC45A, USP4, VEGFD, VOPP1, VPS13C, VPS54, VPS72, VSIG10, WAPL, WDR1, WDR26, WDR35, WWTR1, YES1, YIPF6, YWHAB, ZKSCAN1, ZNF335, ZNF394, ZNF43, ZNF721

Down-regulated or lower (500):
AAGAB, AATF, ABCC3, ABCC5, ABI2, ACTR2, ADAM17, ADAM9, ADIPOR2, AGAP1, AGFG1, AGO2, AGR2, AHCYL2, AKAP10, AKAP12, AKAP13, AKAP9, AKT3, ALDH18A1, ANKRD27, ANKS1A, AP2B1, AP3B1, APPBP2,
APTX, ARB2A, ARHGAP11B, ARHGAP12, ARHGAP26, ARHGAP42, ARHGEF28, ARID4B, ARIH1, ARMH3, ARPC2, ASAP1, ASPH, ASPM, ASXL1, ATAD2, ATE1, ATG10, ATIC, ATP1B1, ATP2A2, ATP8B1, ATXN10, ATXN3, ATXN7L1,
AUTS2, BABAM2, BAZ1B, BBX, BCAS1, BCAS3, BCL11B, BMPR1B, BMPR2, BNC2, BRAF, BTBD9, BZW2, CA12, CACNA1D, CACNA2D1, CATSPERB, CBFA2T2, CCDC138, CCDC57, CCND1, CCT3, CCT4, CD109, CD46,
CDC42BPB, CDC42SE2, CDR2, CDS2, CEMIP2, CENPF, CEP112, CEP290, CERS6, CERT1, CHD4, CKAP5, CLMN, CNTN1, CNTNAP3, CNTNAP3B, COL4A5, COX5A, CP, CPT1A, CREB1, CRIM1, CSGALNACT1, CSNK2A2, CSTPP1,
CTTN, CYP20A1, DARS1, DCAF7, DCDC2, DENND1A, DENND4C, DENND5A, DENND5B, DGKD, DGKG, DHDDS, DHRS3, DIAPH2, DLG1, DLGAP3, DNM1L, DOCK5, DSPP, DTNB, DUSP16, DYM, EBF1, ECHDC1, ECPAS,
EDARADD, EDN1, EHBP1, EIF2AK2, EIF3M, EIF4B, EIF4G3, ELF2, ELOVL5, EML4, ENSA, EPAS1, EPS15L1, EPS8, ERGIC1, ETHE1, EVA1C, EXOC4, EXT1, FA2H, FAM13A, FAM13B, FANCC, FANCI, FBXO42,
FBXW11, FGD6, FGFR1, FGG, FILIP1, FLOT1, FN1, FNDC3A, FNDC3B, FOSL1, FOXK1, FOXO3, FOXP1, FRMD3, FSTL4, FTH1, FUS, GALNT2, GBE1, GDI2, GEN1, GFPT1, GLIS3, GMDS, GNB1,
GPCPD1, GPRC5A, GPRIN3, GRAMD1A, GRB2, GSR, GTF2I, GULP1, HACD2, HACD3, HDAC4, HDAC8, HDGFL3, HIBCH, HKDC1, HLCS, HNRNPC, HNRNPM, HP1BP3, HSD17B10, HSP90AA1, HSP90B1, HSPA5, HSPA9, HUWE1,
ID1, IGSF1, IKBKB, INPP4B, IPO9, JADE2, JAG1, JMJD1C, KCMF1, KIAA0319, KIAA1958, KIDINS220, KIF11, KIF13A, KIF14, KIF16B, KIF18B, KIF21A, KIF4A, KLF6, KLHDC10, KMT5B, KNTC1, KPNB1, KYNU,
LAMA5, LIMCH1, LMNB1, LOC102724023, LPGAT1, LRBA, LRIF1, LRMDA, LRP6, LSM14A, MAGED1, MAN2A1, MAP3K14, MAP3K20, MAP3K21, MAP3K9, MAP4K4, MAP7, MCU, MECP2, METTL16, MICAL3, MKI67, MLLT10, MMAB,
MRTFA, MTFMT, MTHFD2L, MTR, MTUS1, MUC5AC, MUC5B, MYADM, MYO10, MYO1E, MYO5A, MZT2A, NAA15, NAP1L1, NBEAL1, NCKAP5, NCOA2, NCOR1, NCOR2, NEDD4L, NEO1, NF1, NFATC2IP, NFATC3, NHSL1,
NINL, NLK, NPAS2, NR1D2, NR3C1, NRF1, NRP1, NUCB1, NUFIP2, NUP107, NUP58, NVL, OCIAD1, OLA1, OPHN1, PABPC1, PALLD, PAN3, PAPOLA, PARD3, PBX1, PCBP2, PCDH9, PCED1B, PCM1,
PCSK5, PDE10A, PDE1C, PDE3A, PDE4D, PDE8A, PDIA4, PDIA6, PDLIM5, PDPR, PGK1, PGRMC1, PHACTR4, PHIP, PHLPP1, PHLPP2, PIBF1, PICALM, PIGL, PIKFYVE, PIP4K2A, PKN1, PKN2, PLAA, PLCB4,
PLEKHA6, PNPT1, POLR1B, POLR2A, PPP1R12B, PPP2R5A, PPP4R1, PPP4R3B, PRAG1, PRELID2, PRKCA, PRKCE, PRPF40B, PSD3, PTEN, PTGES2, PTGR1, PTK2, PTPN4, PTPRA, PTPRK, PTPRM, PUM2, R3HCC1L, R3HDM1,
R3HDM2, RAB10, RAPGEF1, RAPH1, RARS1, RARS2, RASAL2, RBL2, RC3H1, RCOR1, RDX, RHOBTB1, RHPN2, RNASE1, RNF19A, RNF213, RNF216, ROCK2, RPL13A, RPL23A, RPL28, RPL35, RPL38, RPLP0, RPLP1,
RPLP2, RPN2, RPRD2, RPS11, RPS17, RPS2, RPS8, RPSA, RRBP1, RSBN1L, RSL24D1, SBF2, SBNO1, SCAF11, SDCCAG8, SEC24D, SEMA4B, SENP6, SERINC5, SESTD1, SF3B1, SH3PXD2A, SHANK2, SHLD1, SHTN1,
SLC12A2, SLC16A1, SLC23A1, SLC25A2, SLC38A1, SLC39A11, SLC45A4, SLC6A4, SMAD2, SMC3, SMC4, SMURF2, SND1, SNX9, SOS1, SPAG9, SPPL3, SQSTM1, SRGAP1, SRSF4, ST6GAL2, STAT3, STK24, STK39, STX8,
STXBP5, SUCLG2, SUPT6H, TACC2, TAF1, TAF15, TAPBP, TBC1D22A, TBL1X, TBX18, TCERG1, TCF12, TDG, TFCP2, THSD7A, TJP1, TLK1, TLK2, TM4SF1, TM4SF4, TM9SF3, TMCC1, TMEM245, TMEM248, TMOD3,
TMPO, TNRC6B, TOP2A, TP63, TPD52, TPR, TPT1, TRIM37, TRPC4AP, TTC3, TTL, TUBGCP5, TXNRD1, UBAC2, UBAP2, UBC, UBE2D2, UBE2D3, UBE2E2, UBE3C, UBN1, UBR3, UBR5, UCHL1, UGGT2,
UNC13B, USP34, USP53, VAV3, VTI1A, WAC, WDR44, WNK1, WWC1, WWC3, WWOX, XPNPEP3, XRN1, YEATS2, YWHAZ, ZBTB20, ZBTB38, ZFAND6, ZFHX3, ZNF280D, ZNF292, ZNF33A, ZNF644, ZRANB3, ZZZ3
